Functional Genomic Analyses Fto GSE90687 1
Mus musculus, Enrichr library RNAseq Automatic GEO Signatures Mouse

Study: GSE90687
Set type: genes differentially expressed between conditions of a GEO RNA-seq study

Up-regulated or higher (248):
Prss8, Il22ra1, Csf2rb, Setd7, H3c14, Alkbh6, Spint2, Rpl10a, Grb7, Aprt, Efna1, Socs3, Rpl35, Idi1-ps2, Septin5, Pdia5, Nfkbiz, Cyp51, Onecut1, Csnk2a2, Gne, Cbfb, Gm12663, Tmem71, Capn10,
Nucb2, Kcnc3, Ppib, H2bc13, Rep15, Papss1, Ccnl2, Farp1, Lbp, Nuak2, Arpc1b, Smad3, B3gnt2, Cdt1, Col11a2, Osgin1, Lama3, Cd300e, Ppp1r14a, Hsf2bp, Slco2a1, Gcat, Rnase4, Tes, Dnajc12,
Slc30a3, Ifitm2, Serpina3k, H2ac18, Rps7-ps3, Nectin2, GM21967, Icam1, Acsl4, Myh10, Ces1b, Erdr1x, Agfg2, Tgm1, Sestd1, Ttc39c, Tspan4, Vill, Nrp1, Blnk, Gm16867, Nudt7, Armcx3, Mier2, Zbtb16,
Cacna1a, Gcnt4, Ubald1, Tmem254, Zbtb42, Hip1r, Ces4a, Apom, Fkbp11, Adamtsl2, Cyp7a1, Epb41l5, Cpne8, Xbp1, Kpna2rt, Tbc1d2b, Ocln, Dynll1, Arhgdia, Kcnk1, Efna3, Fabp5, Marveld2, Ddx39b, Lad1,
C1ra, Tmem120b, Ccl6, Zfhx2, Gsdmd, Cfh, AC152063.15, Mrtfa, Porcn, Syne4, Ang, Cela1, RP23-234F23.1, Cystm1, Gna14, Slc3a1, Cd207, Lman2l, Ccl9, Cela2a, Meiob, Rps16-ps2, Eif4ebp3, Arrb2, Mup8,
Rpl28-ps1, C8b, Noc4l, Cdkn2c, Neb, Marveld3, H2-M5, Dynlt1f, Acsm2, Alpk1, Surf6, Cyp2c70, Serpina4-ps1, Kcnj10, Rab9b, Rad51c, Col6a6, H2bc12, Irf6, Lsr, Tlr13, Sel1l3, Ncf4, Phaf1, Tspyl2,
Gabrq, Ugt2b38, Mroh6, C8a, Dclk3, Cyb5r1, Btd, Slc6a8, Psmb8, Fxyd7, Tbc1d8, Selenbp2, Gipc1, C6, Irx1, Serpina11, Hsbp1l1, Gm6882, Arhgap44, Itgam, Serpina9, Aadat, Zfp251, Adgrf1, Irf5,
Desi1, Chid1, Tff3, Gtf2b, Akt1, Abca8a, Eif2ak3, Junb, C5ar1, Gstp1, Grm8, Ankrd33b, Il1r1, Lrmda, Fga, Cyp4a31, Atp11a, Cib3, Eif4a-ps4, Sqle, Asns, Cyp7b1, Samd10, Smad9, Eps15,
Enho, Tceal9, Ak7, Tecr, Pla2g7, Fmn2, H3c15, E2f8, Rps5, Rab38, Pck2, Plod3, Fgg, Lifr, Dkk4, Gm15446, Cadm4, Idi1, Rpsa, Cdh1, Tnfaip2, Gm379, Dcakd, Serpina12, Rapgef4,
Sdr9c7, Tifa, Rfx1, Rpl28, Capn8, Fpr2, Tent5a, Cd14, Hs3st6, Syt1, Fam222a, AI661453, Mlip, Bik, Plpp2, Egfr, Mup16, Tmem267, Prdx4, Dact2, Epop, Ripk1, Serpina1e

Down-regulated or lower (250):
Anxa5, Gypc, Themis, Dglucy, Nt5e, Acot3, Pls3, Tm4sf1, Arl4a, Dennd10, Eda2r, Osbpl3, Slc22a29, Impg2, Dclk2, Hycc1, D3Ertd751e, Tafa2, Acad9, Hnmt, Gm13241, Pgrmc2, Gbe1, Spg7, Gpx6,
Cnnm1, Enc1, Prkca, Trib3, Uck1, Cacng7, Rdh16, Gpr12, GM9864, Marchf2, A4gnt, Prrx1, Ptgfr, Pltp, Hpgd, Ugt1a6b, Acot4, Fbf1, Me1, RP23-296K6.1, Ermp1, Tmem220, Bkgd, Rarb, Gm3222,
Wdr73, Gm2026, P2ry1, Slc25a10, Rasl11a, Dpf3, Rufy4, GM13225, Eepd1, Det1, Dhrs7, Slc22a3, Spag4, Sec22c, Eda, Gm15653, Vnn3, Trmt9b, Acbd4, Ankrd40cl, Cidec, Ppp2r1b, Aldh1a7, Cyp2b9, Cd36,
Srgap3, Aldh5a1, Sulf2, Cnbd2, Mansc4, Adcy6, Pnldc1, Nnt, Dlat, Hamp2, Esrrg, Plin4, Gngt1, Mup-ps12, E2f1, Paox, Omd, Acsm3, Mpped2, Ces2e, Echdc3, Acsf3, Map3k20, Ermard, Cyp2a22,
Pik3c2g, Cyp2b13, Phospho1, Tnfrsf19, Acad10, Elovl5, A930004D18Rik, Ugt1a7c, Cfap53, Fbxw9, Tlr5, Aqp4, Abcc3, Cdh19, Cdcp1, Itga8, Unc119, Slc22a26, L3hypdh, Them7, Hprt1, Klhl31, Raet1d, Azin1, Cyp2j9,
Bnip5, Maob, Abcc2, Paqr7, Wdr93, Krt79, Mogat1, Rasa3, Rhbg, Kbtbd11, Abcb1a, Cndp1, Pigv, Vldlr, Phlda3, Sema5b, Cryz, Chpt1, Tmem98, Pex3, Zfp992, Hibch, Hadh, Pmm1, Miga2,
Slc35f2, Slc22a27, Zfp984, Zfp993, Exoc4, Tubb2a, Gpr39, Sptlc3, Acaa1b, Myo1d, Ccng1, Sorbs1, Mup-ps14, Syap1, Camk1d, Arhgap11a, Cyp46a1, Hmgcl, Arhgap24, Pparg, Gm12103, A930033H14Rik, Zfp982, Plscr2, Gstt3,
Serpinb8, Lgals1, Krt23, Pdk1, Mrnip, Scd1, Peds1, Gm11992, Pramel52-ps, Slc25a21, Abcd2, Slc22a15, Aldh7a1, Rmdn3, Atg4a, Rmdn1, Cenpf, Flacc1, Hao2, Gm13597, Oat, Acss3, Gcdh, Dusp1, Slc15a5,
Enpep, Gal3st1, Eipr1, Cyp2c38, Gm8506, Def8, Slc16a7, Tsc22d1, Cfap54, Tkt, Phldb2, Afg3l1, Ca3, Sos2, Slc39a5, Gpc1, Sgk2, Hsd17b12, Zfp979, Rxrg, Aqp8, Zfp991, Tbc1d31, Arhgef9, Cyp2b10,
Klhl5, Cidea, Cdk5rap1, Rgs16, Cyp2c55, Iqck, Entpd5, Albfm1, Trp53inp1, Bco2, Ugt1a5, Barhl1, Col23a1, Cfd, Sgms1, Gprc5b, Dock7, Degs1l, Klhdc4, Pex1, Limk1, Mfsd2a, Tenm3, Tmie, Dennd2d
